Organism: Homo sapiens
Source: Enrichr library LINCS L1000 Chem Pert
Set type: genes differentially expressed after treatment with a drug or compound
Resource: https://clue.io/

Up-regulated or higher (229):
ABCA5, ABCA6, ABL1, ABLIM1, ACADL, ACO1, ACTB, ACTG1, ADAMTS7, ADGRL4, AGO2, AKR1C3, ALDH18A1, ANGPTL2, ANK2, ANXA11, AP2B1, APOC1, APOOL, APPBP2, AQP1, ARHGAP26, ARHGAP33, ARHGAP35, ARHGEF18,
ARHGEF3, ARHGEF4, ARID3B, ARID5B, ARL4A, ARL6IP4, ARMC1, ARSD, ART1, ASAH1, ATG10, ATP1A1, ATP2B1, ATP2B2, ATP2B3, ATP2C1, ATP5F1D, ATP6V1C1, ATXN10, AURKA, AZIN1, B4GALT4, BBS9, BCKDK, BCL10,
BCLAF1, BCR, BRWD1, C11orf71, CACNG5, CALU, CASC3, CASP1, CBFA2T2, CBX3, CCDC106, CCDC91, CCL5, CCR1, CCR9, CD24, CD244, CD44, CD47, CD84, CDC20, CDC27, CDC40, CDKN1C, CELSR1,
CERS4, CHAT, CHD8, CHKB, CHRNA3, CIB2, CLCNKB, CLDN7, CMPK1, CNOT3, CNOT8, COMT, COPS8, COQ8A, CORIN, CPNE3, CRISP3, CUL4B, CXCR5, CYP4A11, CYTH1, DBH, DCAF11, DCUN1D4, DDX18,
DGCR11, DHRS7, DICER1, DLGAP4, DMP1, DNAH6, DSG2, DTNA, DUSP26, EGF, EHMT1, EIF4E, ELAVL2, EN1, ENC1, EP400, EPB41L2, EPB41L3, ESR1, FAM149B1, FBXL12, FBXO9, FGF5, FMO2, FOXC2,
FOXI1, G6PC2, GGT1, GNPAT, GOLGA1, GTF2H2B, GULP1, H2AC16, HEMK1, HLF, HNF4A, HNRNPA3, HOMER2, HSPH1, IFI44L, IKBKB, IL15, IL17RC, IL1R1, IPO5, ISOC1, ITPR1, JPT2, KCND3, KCNQ2,
KIAA0485, KIF5B, LAP3, LFNG, LHCGR, LONRF3, LOXL3, LSM14A, MAP2K2, MEIS3P1, MELK, MLN, MMP16, MRPL20, MTCL1, MTMR7, NABP1, NAXD, NBR1, NCK2, NCR3, NEDD4L, NOP16, NOTCH1, NPHP4,
NPM1, NPTN, NPTX1, NR4A3, NRG1, NRIP3, NRSN2, NRTN, NTHL1, NUDT7, OPLAH, OR7A5, PATJ, PGGT1B, PHKB, PLXND1, POLR1C, PPFIBP2, PPP1R7, PRCP, PRDM4, PRDX1, PRKCI, PSEN1, PSORS1C2,
PTMA, PTPRO, PYY, RAB3GAP2, RAB5A, RAD51C, RAP1GAP, RASGRP2, REEP5, RGS9, RHPN1-AS1, RPL39L, SPAG7, STXBP1, SYK, TAF4, TCOF1, TCP10L, TMEM267, TNFRSF25, TWF2, URI1, UTP14A, XBP1, ZNF132,
ZNF768, ZWILCH, ZXDB, ZXDC

Down-regulated or lower (81):
- ERGIC3 (ERGIC and golgi 3)
- CD8A (CD8 subunit alpha)
- CACNA1I (calcium voltage-gated channel subunit alpha1 I)
- SACM1L (SAC1 like phosphatidylinositide phosphatase)
- FAM120A (family with sequence similarity 120 member A)
- BMAL1 (basic helix-loop-helix ARNT like 1)
- AKT1 (AKT serine/threonine kinase 1)
- TAF6 (TATA-box binding protein associated factor 6)
- ATXN7L1 (ataxin 7 like 1)
- ANKRD27 (ankyrin repeat domain 27)
- AGK (acylglycerol kinase)
- DMAC2 (distal membrane arm assembly component 2)
- PIGB (phosphatidylinositol glycan anchor biosynthesis class B)
- ABCD1 (ATP binding cassette subfamily D member 1)
- AMELY (amelogenin Y-linked)
- CHRNA4 (cholinergic receptor nicotinic alpha 4 subunit)
- GPATCH3 (G-patch domain containing 3)
- ATP2C1 (ATPase secretory pathway Ca2+ transporting 1)
- FH (fumarate hydratase)
- PAK4 (p21 (RAC1) activated kinase 4)
- ATP5PD (ATP synthase peripheral stalk subunit d)
- RFX1 (regulatory factor X1)
- ACSBG1 (acyl-CoA synthetase bubblegum family member 1)
- H2BC8 (H2B clustered histone 8)
- ASGR2 (asialoglycoprotein receptor 2)
- BTF3 (basic transcription factor 3)
- CNPPD1 (cyclin Pas1/PHO80 domain containing 1)
- STAT5B (signal transducer and activator of transcription 5B)
- DHRS7 (dehydrogenase/reductase 7)
- BBS9 (Bardet-Biedl syndrome 9)
- GHITM (growth hormone inducible transmembrane protein)
- APBB2 (amyloid beta precursor protein binding family B member 2)
- ARHGAP28 (Rho GTPase activating protein 28)
- CHD9 (chromodomain helicase DNA binding protein 9)
- DECR2 (2,4-dienoyl-CoA reductase 2)
- ATF7IP (activating transcription factor 7 interacting protein)
- UTP25 (UTP25 small subunit processome component)
- DVL2 (dishevelled segment polarity protein 2)
- WASF3 (WASP family member 3)
- GABBR1 (gamma-aminobutyric acid type B receptor subunit 1)
- WASHC3 (WASH complex subunit 3)
- BFSP1 (beaded filament structural protein 1)
- CCDC144A (coiled-coil domain containing 144A)
- APEH (acylaminoacyl-peptide hydrolase)
- CDKN2A (cyclin dependent kinase inhibitor 2A)
- GNAS (GNAS complex locus)
- CHPT1 (choline phosphotransferase 1)
- RPN1 (ribophorin I)
- OXCT1 (3-oxoacid CoA-transferase 1)
- NFX1 (nuclear transcription factor, X-box binding 1)
- PKIG (cAMP-dependent protein kinase inhibitor gamma)
- NPAS2 (neuronal PAS domain protein 2)
- RECK (reversion inducing cysteine rich protein with kazal motifs)
- HBS1L (HBS1 like translational GTPase)
- QTGAL (queuosine-tRNA galactosyltransferase)
- PLS1 (plastin 1)
- ATP2A2 (ATPase sarcoplasmic/endoplasmic reticulum Ca2+ transporting 2)
- B3GALT1 (beta-1,3-galactosyltransferase 1)
- HUS1 (HUS1 checkpoint clamp component)
- BRCA2 (BRCA2 DNA repair associated)
- RGS5 (regulator of G protein signaling 5)
- ATP5MG (ATP synthase membrane subunit g)
- CASKIN2 (CASK interacting protein 2)
- IMPDH1 (inosine monophosphate dehydrogenase 1)
- RAB27A (RAB27A, member RAS oncogene family)
- BCLAF1 (BCL2 associated transcription factor 1)
- CEP135 (centrosomal protein 135)
- HFE (homeostatic iron regulator)
- PLA2G4A (phospholipase A2 group IVA)
- CDKN2D (cyclin dependent kinase inhibitor 2D)
- LYRM1 (LYR motif containing 1)
- CUX1 (cut like homeobox 1)
- PAPPA2 (pappalysin 2)
- SLC3A2 (solute carrier family 3 member 2)
- CD86 (CD86 molecule)
- ASF1A (anti-silencing function 1A histone chaperone)
- PTBP2 (polypyrimidine tract binding protein 2)
- LOC644450
- CTRB2 (chymotrypsinogen B2)
- EIF2B3 (eukaryotic translation initiation factor 2B subunit gamma)
- GTF2E2 (general transcription factor IIE subunit 2)

Gene list: CPC006 VCAP 6H-BRD-K04853698-10.0
